# wortmannin-977

Organism: Homo sapiens
Source: Harmonizome dataset CMAP Signatures of Differentially Expressed Genes for Small Molecules
Set type: small molecule perturbation
Association: gene-small molecule associations by differential expression of gene following small molecule perturbation
Measurement: gene expression by microarray

Increased expression (100):
ACOT8, ADM, ALDH3B2, ANK3, ANKMY1, ARID4A, ATF3, ATP9A, BAG1, BMERB1, BNIP3L, BRD8, BTG1, BTG2, CALHM2, CARF, CCDC170, CCDC186, CCDC28A, CCNG2, CD55, CDK19, CEMIP, COQ8A, CYLD,
DDIT3, DDIT4, DELE1, DEPTOR, DSCAM, DUSP1, EGR1, FAM174B, FAXDC2, FOS, FOXN3, FRYL, GADD45B, GEM, GPR87, GRB7, H2AC14, H2BC11, HBP1, HECA, HSD17B11, INO80B, INPP5K, IRS2, ISG20,
KLF6, KLF9, KLHL24, LDAH, LGALS8, MAFF, MARF1, MXD4, MYC, NBR1, NDRG1, NUDT13, NUPR1, PBX1, PBXIP1, PGPEP1, PIK3IP1, PNRC1, PPP1R15A, PRKAB2, PSPC1, RAB27B, RAB2A, RASSF1, RB1CC1,
REPS2, RIGI, RPS6KA5, RTN2, S100P, SAT1, SEMA4A, SHARPIN, SLC7A11, SMAD3, SMOX, SNHG32, SPSB3, STON1, TM4SF1, TRIM23, TRIM36, TSC22D3, TXNIP, VAMP4, WDR19, YPEL5, ZNF16, ZNF227, ZNF571

Decreased expression (99):
ATP7B PRMT7 PIBF1 MCM10 EVPL FMO4 CCDC22 GTF2F2 FJX1 PRRG1 YRDC ZBTB39 EGR3 GNE CDC6 GMPPB PAQR4 P2RY2 CCNE1 RIBC2 SGK1 SCAMP4 ADRA2C DUSP8 CHORDC1
LYPD1 TUBA3D SNORA21 BRINP3 IFT22 PLCXD1 P2RY6 MUM1 RBL1 METTL2B THOP1 CHUK CORO1A MOGS FABP5 DHRS11 TIGAR CLEC16A INHBB CERK POLR1B CCNL2 SLBP CTAGE9 PGP
CTPS1 PHLDA2 EHD3 ZMAT3 TIMM50 SLC25A23 MIR22HG MAT2A MMACHC RPIA POLA2 MAMLD1 IL17RB HPS6 ALDH1B1 GTF2H2B MCM3AP-AS1 RAPGEFL1 CRY1 SLC2A4RG IPPK HSPA2 RARS1 ZNRD2 RNF25
CENPQ URB2 ASPHD1 ASB9 TPST2 BCL7C ZNF573 MAGEH1 SLC20A2 HELLS GHR STXBP1 SOBP TM7SF3 ENTPD4 NBEAL2 PLEKHB1 NACC2 CIC RANGRF AKIRIN1 GOLGA8B AEN RAB23
